Organism: Homo sapiens
Source: Enrichr library HDSigDB Human 2021
Set type: gene signatures collected for Huntington's disease research
Resource: https://www.hdinhd.org/

Genes (193):
ECHDC2, LANCL2, WTIP, DLEU7, NKX6-1, E2F2, USP18, DDX19A, GNB1, EHD4, MAPKAPK2, POLR3K, PSME1, HOXC6, TMEM200A, ABCB4, NAGK, VWA5A, MKLN1, CA13, F8A3, NKX2-3, STAT6, CRYBB3, MANEAL,
OAS1, RBFOX2, RPRM, SCN3B, RHOJ, COX16, MIA3, GPRASP2, PLEKHS1, RDX, N4BP2L1, KANK1, ARMCX5-GPRASP2, GPR22, ZNF184, MGARP, PAFAH1B3, HPGD, IRGQ, SMIM24, HCN3, CEMIP2, TNFRSF11B, PNMA3, TUBD1,
KIF1B, MSRB2, PLCG2, VWA5B2, CUL4A, TAX1BP3, CBX8, CHL1, FBL, GBP7, DTX3L, BLM, APPBP2, GNG4, PRIM2, FKBP14, ZNF207, ANKRD29, RSAD2, HIRA, GLRA2, FGF10, CDKN2B, F8A1, EN2,
INSYN2B, STMN2, GBP4, RCAN3, KLF3, GPR85, GALE, NASP, IFNGR2, TGFB1I1, PPP6C, SLC66A1, PSMB10, STAT1, WT1, SGO2, DDX19B, TXNDC9, WDFY3, KIF1A, HOXD8, FLOT1, DCX, PPP1R3F, TSPAN6,
PMM2, SAMD9L, PCDH20, PUS3, NUP93, ZNF691, TRHR, HEXIM1, RFC3, EIF2AK2, USP41P, SFMBT2, LRSAM1, PCSK7, KAZALD1, DCTN1, TSR2, DUSP16, FAM76B, F8A2, FAF1, IRX5, KIF26B, RBM11, SLC67A2,
ABCA7, MATN1, HDAC1, ZNHIT2, TNNT2, FLYWCH2, TRIM26, COMMD3-BMI1, KIAA0586, ZNF202, IRF9, CDKN2A, RHNO1, AFMID, PID1, ANTKMT, HYAL2, SP4, MTHFSD, LY6H, ZNF282, COMMD7, DUSP23, SLC35E3, RAB9B,
SMOC1, IL13RA1, MS4A8, IFIT3, SGF29, NIF3L1, ENAH, SH3YL1, SMYD2, ADAT2, DNAJC18, MARCKS, PCDH19, TAPT1, POP4, FIGNL1, PRPS1, HAS1, PCDHB5, IRF2, SAMD14, ZFP30, IRGM, BMI1, TRPC7,
VSIG2, CD99L2, CD200, PCDHB3, PARP9, KMT5B, LRRN3, SLITRK3, ASL, HAP1, STRIP1, GPR45, KLHL35, MFSD6, RAB32, ACY3, CCDC9, PDS5B

Gene set: Genes Up-Regulated In Expression In Striatum Of 5 Mon R6/2 HD Mice GSE26317
Study: GSE26317
